Gene set: sirolimus-5975
Species: Homo sapiens
Database: Harmonizome dataset CMAP Signatures of Differentially Expressed Genes for Small Molecules
Set type: small molecule perturbation
Association: gene-small molecule associations by differential expression of gene following small molecule perturbation
Measurement: gene expression by microarray

Increased expression (98):
ABCA1, AFDN-DT, AMPD1, AMT, ANK3, ANKFY1, AP1S2, ARL3, ARRB1, BCL11B, C1orf56, C6orf62, CCNG2, CCNO, CD1E, CDK13, CDK2, CDKN2C, CLBA1, CNGB3, CRK, CYP24A1, DEDD, DSTYK, DTNA,
EPOR, ERP44, EXOC7, FGF2, FGFR1, GEM, GLB1L, GPR21, H1-3, H2AC14, HBP1, HOXA10, HSPA6, JPT2, KCNG1, KCNK5, KIF1A, KLHL24, KRIT1, LDLR, LIN7B, LRRC14, MAPK1IP1L, MAPKAPK2, MEF2D,
MEGF6, MST1, NCKAP1, NFE2L3, NFIB, NFX1, NME5, NOD1, NPFFR1, NR4A2, NT5E, OGT, OSGEPL1, PBXIP1, PDE4DIP, PGAP3, PI4K2A, PICALM, PIP5K1A, PITX1, POT1, PPP2R5D, PSD3, QKI, RARG,
RGS10, ROM1, SCAMP1, SCYL2, SEMA4A, SIRT3, SKIL, SLC35C1, SPAG9, SRPRA, TAF9B, TAFAZZIN, TDRKH, TMED2, TMEM230, TNFRSF10C, TP53I11, TRIM5, TTLL4, TXNIP, YPEL1, ZNF510, ZNF586

Decreased expression (98):
ABCC2, ADAP2, ADGRE5, ADTRP, ASIC4, ATP2A1, BAG4, BAHD1, C1QTNF3, CACNG3, CAMK1, CCRL2, CD79B, CD83, CNKSR1, CNTN5, CORO7, CPNE7, CTRL, DAAM2, DCUN1D2, DENND2B, DSPP, DTX2, EDAR,
ELAVL2, ERO1B, FBXO2, FBXW4P1, FLCN, FOSL1, GFAP, GNG7, GPRIN2, GRIP2, HERC5, HLA-DQB2, IFT54, IL17RA, ITIH2, ITM2C, KMT5A, KRT15, LAMP5, LHX3, LIME1, LOC729164, LRP4, LRRTM2, LTBP2,
LY6G6C, LZTS3, MTERF4, NOCT, NPHS2, NXPH4, OGDHL, OR12D2, PCBP3, PCK1, PDPR, PGGHG, PLEKHM2, PODNL1, POLH, POU3F2, PRB3, PRELID3A, PRKACG, PRSS53, PSAT1, PTGER2, RAB3A, RAB3IL1, RELB,
RORC, RPL13P5, RSPH14, SHPK, SLC20A2, SLC47A1, SLC68A1, SLCO2A1, SOCS7, SPTLC3, SULT2B1, TMPRSS4, TNFRSF8, UNC13A, USB1, USP6NL, VAV1, VIM, WDR4, ZDHHC18, ZNF254, ZNF286A, ZNF423
